Organism: Homo sapiens
Source: Enrichr library LINCS L1000 Chem Pert Consensus Sigs
Set type: genes differentially expressed after treatment with a drug or compound
Resource: https://maayanlab.cloud/sigcom-lincs/#/Download

Up-regulated or higher (244):
ACOX2, ACTN1, ADGRL2, ADM, AK4, AKT3, ALDH2, AMD1, ANP32E, AP5M1, ARFGAP3, ARL6IP5, ARMCX1, ATP10A, ATP8A1, ATXN1, AUTS2, BCL2A1, BICC1, BMI1, C1GALT1, C2CD2, C7, CALB1, CAPG,
CCL19, CCNA2, CCNB1IP1, CCR2, CCR7, CD2, CD300A, CD4, CD48, CD59, CDC42EP3, CDH19, CDH2, CDKN1B, CFP, CLDN4, CNIH1, COG7, COL4A3, CPVL, CREB3L2, CRIP1, CTSB, CTSD, CXCL12,
CXCL5, CYP1B1, DACT1, DAPK1, DCK, DDX3Y, DIPK1A, DLST, DNTT, DOCK10, DZIP1, EIF1AY, ENC1, ERBB3, EREG, F12, FAP, FBN2, FCN1, FGR, FKBP14, FN1, FXYD5, G3BP1, GALNT14,
GALNT3, GLS, GPATCH8, GPR183, GPR88, GPX3, GRSF1, GZMB, HACL2, HAS2, HBD, HCLS1, HES1, HIVEP1, HK3, HMOX1, HNMT, HOXB13, ID4, IFRD2, IGFBP4, IKBKE, IKZF1, IL2RB, IL2RG,
INPP5F, IRF5, ITGAE, ITGAL, JADE2, KAZN, KCNN4, KDELR1, KDELR3, KDM5D, KIF11, KLF2, KRT7, LCK, LCN2, LCP2, LGALS2, LILRB1, LPIN1, LRRC37A3, LSP1, LTBP3, LTF, LXN, LYZ,
MAD2L1, MAGEH1, MAL, MAMLD1, MARCKS, MAST2, MCOLN1, MDFIC, MGAT2, MICAL1, MMP12, MMP9, MNDA, MS4A6A, MSRB2, MYB, NDFIP1, NEK7, NETO2, NID2, NPR3, NUSAP1, P4HA1, PAH, PARD3,
PBX1, PBX3, PCP4, PDZK1IP1, PEG10, PEG3, PENK, PFKL, PGAM1, PGGHG, PHLDA1, PIMREG, PITPNC1, PLAC8, PLOD2, PLXNA3, PPP2R3C, PRKCA, PROM1, PSAP, PTPRD, PTX3, QKI, RAB11FIP2, RARRES1,
RBM3, RCN1, REPIN1, RIPOR2, RNF144A, RPS4Y1, RRM2, RSL1D1, S100A12, S100A14, S100A7, S100A8, S100A9, SEC23A, SEC24A, SELL, SERPINB2, SERPINE2, SFRP1, SGMS1, SH3TC1, SLC14A1, SLC17A9, SLC1A1, SLC4A1,
SLC4A4, SLC7A7, SMURF2, SORBS2, SPATS2L, SPP1, SRC, STAT1, SVIL, SYNCRIP, TARBP1, TARP, TCAF1, TCTA, TENM4, TFPI2, TGM2, THBS1, TIMM9, TLK2, TMEM158, TMF1, TMPRSS11E, TNC, TNFAIP2,
TNFAIP3, TNFAIP8, TNFRSF11B, TOX3, TPM4, TRAT1, TSPO, TSPOAP1, TSPYL5, VCAN, WASL, WIPF1, XYLT1, YME1L1, ZEB2, ZNF274, ZNF586, ZNF91, ZSCAN18

Down-regulated or lower (249):
A2M, AADAC, ABCG1, ABCG2, ABHD3, ABHD4, ABLIM1, ACSL5, ADAM28, ADAT1, ADIRF, AHNAK2, AKR1B10, AKR1C1, AKR1C3, AMDHD2, ANO1, ANXA1, ANXA4, APBB2, APOL1, AQP1, AQP3, AREG, ARG2,
ARHGAP29, ARL4A, ARNT2, ASS1, ATF3, ATP1A2, BTG2, C3, C4BPA, CA2, CALCRL, CAV1, CCT5, CD40, CD55, CD93, CDKN1C, CEMIP2, CFAP298, CFD, CFH, CHAC1, CHMP6, CHN1, CIAO3,
COL4A5, COL5A2, CPA3, CPS1, CTNNA2, CTSV, CXCL14, CYB5R1, CYP26B1, CYP4B1, DAXX, DCLK1, DDX21, DLC1, DNAJA1, DNAJA3, DNAJC6, DOCK9, DPP8, DSG1, E2F2, ECI2, EDN3, EEF1A2, EGLN3,
EGR1, EGR2, EGR3, EIF5B, ELOB, ESR1, ESYT1, ETS2, F13A1, F2RL1, F3, FABP4, FADS3, FBXW7, FGFR2, FGFR3, FILIP1L, FKBP4, FKBP5, FOLR1, FZD5, GAREM1, GBP2, GDE1, GDF15,
GJA1, GNAI1, GOLM1, GPRC5B, GRAMD1C, GRP, GSN, GULP1, HAL, HMOX2, HOMER1, HOMER2, HOPX, HPGD, HSD17B2, HSPA4, HSPA4L, HSPB8, ID1, IDE, IER5, IFI27, IL1R2, INHBB, IQCK,
IRS2, ISG15, ISG20, JAM2, KIAA0232, KLF5, KRT17, KRT18, KRT2, KRT8, LAP3, LGALS4, LIMS1, LMO2, LMO3, LRRC17, LSM5, LYPLA1, MAB21L2, MAF, MAFG, MAGEA3, MAGEA6, MAOA, MAOB,
MATN2, MECOM, MKNK2, MLPH, MME, MSLN, MSX1, MT1M, MTCL1, MTF2, MTUS1, MYBPC1, MYO1B, NCALD, NEFM, NFATC3, NNMT, NR4A2, OLFML3, PALMD, PCLO, PCNA, PCSK5, PCSK6, PDGFA,
PDGFD, PER1, PGC, PIK3C2B, PIR, PLAAT3, PPL, PPP3CA, PRSS21, PSAT1, PSMD11, PTCH1, PVALB, RAMP1, RASGRP3, RBP1, RCAN1, RGCC, RGS5, RNASE1, RNF141, SCGB1D2, SCGB2A1, SCGB2A2, SCUBE2,
SEC14L1, SEL1L3, SERPING1, SFTPA2, SFTPB, SFTPC, SFTPD, SIK1, SIRT3, SLC16A1, SLC26A3, SLC35G2, SLC38A1, SLC38A2, SLC75A1, SLPI, SMAD3, SMC1A, SNAP25, SNTB2, SORD, SPARCL1, SPINK1, STAP2, STK39,
STOM, SYBU, SYNGR2, SYT1, TAP1, TCF4, TCIM, TENT5A, TESK1, TFF1, TFF3, TM4SF4, TM6SF1, TPD52, TSPAN13, TSPAN3, TTC39A, TUBA4A, UBA1, VEGFD, WIF1, ZBTB16, ZDHHC11, ZMYND8

Gene list: Phenylacetylglutamine
